Organism: Homo sapiens
Source: ChEA3 benchmark signatures
Content: genes that go down after a single transcription factor is knocked out, knocked down or overexpressed (GEO study)

Genes (173):
AASS ACOX2 ADORA2B AFP ARHGAP22 ATP6V0E2 BRINP1 CAMKV CAVIN3 CBR1 CBR3 CCDC24 CCM2L CCNA1 CD24 CD83 CEACAM1 CEMIP CFD CH25H CHST8 CLC CLDN1 COBL CRACR2B
CRELD2 CXCL5 CYB5D1 CYP27B1 CYP2S1 CYSRT1 DHRS11 DKC1 DPPA2 DPPA4 EPHA1 ERVMER34-1 ESPNL ETV4 ETV5 EXTL3 FOSL1 FOXD1 FOXD3 FOXI2 FRAT2 G6PC3 GADD45G GDF3 GLDC
GLIPR1L1 GLS2 GLTP GNA14 GOLT1A GPM6B GPR176 H2AC6 H4C8 HCLS1 HCP5 HMOX1 HSD17B6 ICAM3 IDH3A IFI44 IFIT1 IFIT2 IFIT3 IGSF5 IQSEC2 ITPR2 JADE1 JARID2 JAZF1
KPNA6 L1TD1 LCN15 LIM2 LINC00997 LINC01844 LRAT LRFN5 LRRC26 MAN1C1 MAP4K1 METTL13 MKRN1 MPP1 MPPE1 MRAP2 MRPL34 MRS2 MSC MT1A MT1F MT1G MT1X MX1 MYH2
NANOG NAP1L3 NRROS OLFML3 ORMDL3 PARD6A PARM1 PCDH18 PCED1B PDZD4 PHC1 PIM2 PLAAT3 POU5F1 PRDM14 PRODH PTPRZ1 PYCR2 RASD2 RASL11B RBPJ RFLNB RGS2 RIPK1 RMND5B
RN7SK RPP25 SALL2 SAPCD2 SEMA4D SEPHS1 SERTAD1 SETD4 SFRP2 SKA3 SLC16A10 SLC22A23 SLC4A11 SLC51A SLC52A1 SMAD7 SNORD13 SOX2 SOX3 SQSTM1 STAMBPL1 STOX2 SYNGR3 SYT6 TENT5B
THY1 TMEFF2 TMEM106C TMEM125 TMSB4Y TMT1A TPCN2 TRIM22 TRIM25 TRIML2 TSHZ3 TSR2 TTC29 TYMSOS UBALD1 UCKL1 USP44 UTF1 VCAN VRTN VSNL1 ZNF589 ZSCAN10

Experiment: POU5F1 KD HUMAN GSE21135 CREEDSID GENE 1329 DOWN
